Set: GSE111061 1 V 0 TOFACITINIB HUMAN
Species: Homo sapiens
Database: Enrichr library RummaGEO DrugPerturbations 2025
Study: GSE111061
Set type: genes differentially expressed after treatment with a drug or compound
Resource: https://rummageo.com/

Up-regulated or higher (1056):
IKZF1, IL3RA, CCDC88A, ARHGDIB, SAMHD1, KRT19, HYKK, FBXO6, C1orf115, CD4, TNFRSF4, LEPROT, PPARGC1A, CD96, KRT2, EXOC3L4, SPAAR, TMEM8B, GZMA, PLSCR4, RAP1B, ARHGEF40, RFX5, STAC2, GPR12,
RSPO1, ASPH, CLDN3, UGT8, FST, UBL3, ZNF367, RAB42, KCNK5, CLDN5, SLFN5, DDIT4L, ENPP5, LAMA4, MYEOV, FAHD2A, ZNF441, CAB39L, CD52, GPNMB, IDNK, RILPL2, C11orf21, CD46, RNF38,
PFKP, SP140L, CLDN10, IFI30, ALDH3B1, CDKN1C, NANOS1, CLDN7, RALGAPA2, LOXL3, HIC1, FOXD2, COL6A6, PARP15, ST3GAL6, FXYD7, FBLN1, LCK, LGALS3, EYA2, IRF1, VENTX, NFIA, TSPAN4, ATP1A3,
RBPMS, OLFML3, RCN1, PTPRU, SECTM1, APOL3, CILP, OR2I1, SMIM44, C1QB, SH2D1B, PDGFD, TMED7-TICAM2, RAP1GAP, NLRC3, GCA, PTPRCAP, VPS4A, FOXI3, HLA-DQA1, LPAR1, CD83, POU6F1, BCL2, WDR93,
RASSF4, SLC45A4, CCDC160, PARP16, MELTF, ANXA11, ARHGAP25, CD84, TRPC6, MFAP4, SERPINB1, UFM1, TGFBI, TMEM116, DHX58, A4GALT, CD70, PTPRC, MYEF2, MAP6, FAM174B, TINAGL1, CCL26, JAKMIP1, PLEK,
DOCK10, PADI2, ABCC9, HOXC4, HCST, ZMAT1, NOL4L, TMX4, SLC2A10, MICU3, SLAMF1, EDAR, KPRP, ENTREP1, ANGEL2, TTYH2, EOMES, APH1B, DGKD, SPTBN4, SH3KBP1, DAAM2, AGFG2, HLA-DPA1, SLAMF8,
AIFM2, CDR2L, SELPLG, HLA-DOA, ORAI3, TOX4, SGCE, SLC6A16, GPD1L, RAI2, TMEM205, FERMT3, HOXC8, TM6SF1, RASL10A, SLA2, IDO1, TBX3, NTNG2, ITPR2, NRN1, SYNE3, ABHD11, ACSM5, RFTN1,
GLS2, EMILIN1, GFRA2, OTULINL, PPP1R1B, HID1, ACKR3, ARHGAP12, IL32, ENPP1, CD163L1, CCL5, ENPP4, GALC, ITM2C, RCSD1, TNFSF8, CLEC4F, PALM2AKAP2, PDGFRA, SLC13A2, ACSL6, EPB41L3, OLFML2A, DIXDC1,
TLR3, GPR35, CXorf65, UNC93B1, SLC22A4, CD248, SPDEF, CFTR, CTSF, GRIK3, EBF1, GNPTAB, C19orf67, ICAM1, RASGEF1A, TXLNB, CREB3L4, TIFAB, CCR5, RIMS1, ABHD10, APBB2, CPVL, PLEKHB1, HOXB2,
C1QC, CD247, MTR, ATP2A3, PLAAT5, MRC1, CREBL2, B3GNT2, NUB1, RAB3IL1, CADM1, APOL6, MVP, TIGIT, RNASE6, ERBB4, NBEA, HLA-A, ACVRL1, RGS22, CKMT2, CCDC107, USP30, SNTB2, CTSS,
GALM, UPK3B, SIRPG, DOK1, TBC1D24, PML, KIF13A, GGTA1, TRAF5, HVCN1, TESPA1, TMEM140, GGACT, CBX7, CXCL12, GAS6, ZBTB10, PATL2, NR3C2, FCHSD2, GPX1, RNF141, SQSTM1, PKN1, ADORA2A,
MAN2A2, RNF130, CCL13, DAB2, SEC16B, NIPSNAP2, C1S, WIPF1, CARD11, HDAC9, XCL2, CRACR2A, KIT, HLF, SYTL3, ABCC4, DOK2, CPB1, MAP4K1, RNF213, SYN2, DDHD2, ABCA8, HPSE2, STK32A,
MBOAT1, SLC6A12, NOTCH4, POLR3GL, ALKAL2, DHRS3, PPP1R9A, SYCP2, COQ8A, ADCY7, PLTP, TESK1, SKAP1, VAMP4, ENPP3, UBD, C3orf18, MAN1C1, IGDCC4, MSLN, CD163, DCK, TRAF1, ETV1, ZNF652,
MDFIC, GPM6A, GLIPR2, FTL, APBA1, EMILIN2, KMT2A, VEZF1, ARFGAP3, KLHL35, FBXL3, SCARF1, TMEM100, CDH23, TBC1D21, GALNT8, OLFML1, ACADS, PRICKLE1, S100B, PLLP, SCGB2B2, DOCK11, CGN, ZXDB,
SERPING1, ITPR1, HS3ST4, C14orf180, KBTBD11, RTL5, CYBRD1, IGFBP4, ZEB2, MCOLN2, SOX10, CCBE1, VAX2, MYO1G, NBR1, C10orf105, MOGAT3, HCK, FMNL1, CHCHD10, C1orf54, MYOT, ITGB2, HLA-C, BCL2L14,
SHLD2, CBFA2T3, CD40, MAML2, SYNM, ARHGAP31, SLC2A4, XCL1, CIITA, ANTXR2, PRDM8, HTR3A, THAP5, UBA7, YBX2, SOX18, CCN5, GJC2, NDUFA2, COQ10A, ATP6V1B1, ZNF449, TRPV4, FCGRT, LIMA1,
GHDC, TRIM56, MEOX1, PXMP2, PACSIN1, MRAS, LNX1, UPP1, CFAP91, TMEM213, PSTPIP2, SLC6A20, PARP8, GIMAP5, CD74, ZCCHC24, ZFP3, DYNC2LI1, NLRC5, ACKR1, TMEM14B, SERPINB6, ISLR, CDS2, PEA15,
PMP2, NECTIN4, LCE2B, WAS, TAOK3, CRTC3, FAM181B, FBXO43, IL15, CXCR3, JADE1, FERMT2, CD48, TRABD2A, ADH1B, AQP5, ACADL, RHOBTB3, CHRM1, FPR3, FAM171A1, CD99L2, CCDC50, MECP2, PHYH,
ICAM2, CD300A, COTL1, TMEM167B, RUNX3, CD8B, OPTN, AP2B1, SUCNR1, PPP1R16B, CCL15, ZC3H12D, CYP2U1, NR2F2, ANGPTL1, CYP2J2, TNFRSF10B, AQP7B, ARL14EP, JAK2, CXXC4, COL23A1, LGALS3BP, SLC15A3, SPON2,
OSR1, XKR4, CEACAM1, PBX1, IL9R, RGS10, ZEB1, TRIM65, SAMSN1, WFDC2, ADH1A, CDH19, CSF1R, ESRRG, OR2V1, IQSEC1, SDCBP, TWIST2, GINM1, SEPSECS, NECAB1, ST3GAL1, FAM81A, HES7, TMCO4,
SEPTIN1, HCLS1, GPATCH11, MRGPRF, FOLR2, PRKAA1, RAPGEF1, C15orf61, GBP5, FMO5, FPGT-TNNI3K, TNNC2, FUT9, GNG7, CD63, SEPTIN10, VSIG10, PDE1A, CCDC180, FFAR4, ANXA6, PRG2, RIPOR2, PLAC9, NKG7,
LIX1L, TSPAN11, KRT7, ABCC3, AOC1, CADPS2, GSC, PRCP, UVRAG, RNF180, ADAMTSL3, MYH7, PIGT, KRT3, FCGR2A, NCOR2, ACADSB, SLC29A1, CLIC6, RERE, PSMB10, PLIN1, TCEAL1, AKR1C1, ZBTB47,
LAMC1, ERAP1, GLP1R, SFTPA2, SPI1, ARPIN-AP3S2, PRODH, ACSL4, GREP1, IL4I1, GFPT2, TMEM243, TMPRSS5, NIPAL3, SDHA, SLC22A12, ABCA3, ADGRA2, SAMD9L, BTNL9, HNMT, CYP17A1, RNF150, SEC14L2, C1RL,
SLC60A1, HAAO, PGR, CPED1, CD53, CHRDL1, MMP1, G0S2, PKIG, SASH3, NOSTRIN, GPR171, AQP7, CST3, GSTK1, CTF1, RNF112, IRF8, SLC16A2, ARHGEF38, GPRC5A, SEMA3D, NRG3, RIPOR1, CAVIN1,
SLC9A4, TRIM8, DENND5B, SH2B3, HOXD8, GMFG, TMEM271, PTPN18, SBF2, LRRN4CL, NEDD4L, PTGFR, CCL28, HLA-DRA, AXL, TBC1D2B, GPRIN1, CDK14, CYTIP, WNT3A, CD300LG, TAPBPL, FAM47E-STBD1, GRB14, CYP1A1,
TSPAN15, SOWAHA, CD86, FGF13, FAM184A, ADCY8, LRRC2, ELMOD3, AIF1, LRRC26, CD34, KLRC4, TAPBP, IFITM3, MMRN2, NHLRC4, GIMAP2, PEAR1, PDGFRB, ANKRD13A, GRIN2A, ACSS3, PREX1, EXOC3, OLFM1,
CX3CL1, CD3E, SLC12A7, IKZF5, C1QA, OR56B2, HOXB4, CRYGN, NHLH2, ANKRD6, DNER, ZNF25, FZD1, HLA-DRB3, CRTAC1, TK2, BIN1, CLCNKB, TMPRSS2, CUEDC1, SEMA3G, STIM1, TIMP2, LRRC25, SLC43A1,
RCAN2, SNORC, FAM110A, DYDC1, CCDC149, GYPC, GNE, GDPD5, PTPN7, SELENOM, PSMB9, FKBP7, HSD17B11, COL28A1, IL22RA2, GPD2, ALOX15, FUOM, MARCHF8, RASSF3, RRAS, HLA-F, LAIR1, CLMN, PDGFRL,
LVRN, MT1M, GNG2, CTSO, PSMB8, CELF2, HLA-DMA, C1orf162, C2orf92, CNRIP1, RPS6KL1, PLCB4, CD59, SAP30L, LZTS1, HSPA12A, LHFPL6, KLHL24, PIK3AP1, FNIP1, TNFAIP2, C3orf70, ANO1, ADGRL1, TGOLN2,
PFKFB3, ANXA5, MYZAP, USP53, PGAP1, SCARA5, HOXC10, SIRT4, EPB41L2, ANGPTL5, IGFBP5, EID1, ABCA10, VEGFD, NSUN7, KCNIP2, GRK5, PDGFA, GIMAP7, LCE4A, DENND5A, PPP1R9B, MMAB, GJC3, PLAAT3,
ADGRE5, B3GALT5, GALNT15, GNG11, ANKRD33B, STAT5A, TMEM61, IL2RG, MMP2, DTHD1, SPEF2, BATF, CD209, SNAP23, GPR174, TLE5, SPTBN1, SLC12A2, SMIM10L2B, VIM, SNTA1, SPAG16, LPXN, FNDC3A, MTARC2,
MUC5B, LSP1, FOXI1, NFIX, IL2RA, GREM2, HAVCR2, USP33, C1R, GIMAP6, CYP4X1, AKR1C2, NCALD, GPRC5C, ZNF385B, GALNT17, SMIM22, LIMS1, SLC66A3, EPB41L1, GALNT12, ADGRD1, SOWAHD, NPTXR, IL1R1,
MICA, OGFRL1, SLFN11, LRP5, CCNG2, RHPN2, CD2, SCN7A, HOXC9, ENHO, CD1B, CLEC4A, MATCAP2, LY75-CD302, AREG, RNASE1, LAPTM5, PDE4A, P2RY14, SYBU, LOXL4, PCDHGA5, PIWIL4, RUBCNL, H2AZ2,
LRCH2, ETS1, RNASE4, SOAT1, FAM78A, PRR15L, CCDC74A, ECEL1, FAM89A, IFFO1, MYO7A, PDE4B, EN1, PHF11, LCP2, PIP4K2A, BICC1, CAPN11, CYP4F12, ARHGEF6, NFAM1, GRIA2, CSF2RA, KIAA1671, INHBB,
MX2, AQP2, KCNN4, PPP1R12B, TNFRSF11A, CENPV, NCF2, ADORA1, STAT5B, SFRP1, STAT4, NPY1R, CRACR2B, CELF5, DPYSL3, CDC42EP2, PLAGL1, SLC38A1, CD302, B2M, SDC3, SNX1, RHOQ, PNKD, HLA-E,
SERPINB9, MAP3K3, ARHGAP45, PCSK2, VAMP5, LRRC8C, ABHD18, BCL6, CADM3, ADD3, CPAMD8, ELAPOR1, BRSK1, APLN, ARHGAP15, SGSM1, GLRB, DCN, SLC26A7, GPX4, MGST3, GRAMD1A, SYF2, SLC25A23, FAM13C,
GPAT3, ARRDC5, CEP120, AKNA, CD7, ST3GAL3, SEMA3C, CEACAM5, PIK3CG, HLA-DQB2, APBB1IP, HLA-DMB, HNRNPC, SLC16A11, TMEM220, FNDC5, SESTD1, FLII, MYBPH, FLT3, FLT3LG, PLEKHF1, CHRD, CLCNKA, ASIC1,
GRID1, PRTFDC1, TRPV2, PKDCC, GTF2IRD2B, CHRM3, OTX1, VOPP1, NAALAD2, WDR86, KPLCE, ENPP2, TYROBP, SLC8B1, FAM228A, IL6ST, DDX60L, MPEG1, CEACAM6, TIRAP, MAOB, ELMO1, DSE, FCRL3, KRT8,
C11orf71, FOLH1, RIPPLY1, RASA3, HNRNPLL, SYNGR3, ACKR4, GOLM2, KIF17, TLE2, PLCL2, PEX39, HOXB5, TATDN3, PTPRJ, MEDAG, RRAGD, CCL22, TFPI, AIF1L, SLC14A1, MFNG, SNTB1, SMIM10, PDK4,
PABIR3, CEP85L, TTYH1, DENND2A, EXTL1, HLA-B, COL6A5, CD3D, FLT4, CRBN, SNX25, FAM20A, PDE9A, BST2, ANPEP, ANKS6, ADA, KNDC1, PPP3CC, WNT5B, JAM3, KCNE3, CLDND2, PCDH9, HOXC12,
DOCK2, TBX21, PID1, PDCD1LG2, CFLAR, RELN, MMP7, DTWD1, TCEA3, ADH1C, B3GALNT1, KLHDC9, CNTNAP1, AUTS2, TNFRSF1B, CD1E, BMERB1, CCR7, GALNTL6, ARHGEF28, SPATA6, NHERF2, ARHGEF2, CRTAP, NPY5R,
ZNF683, HOXB3, ITGAL, GRIN2D, CSF1, FGD2, IL10RA, KIAA0408, PLEKHD1, HEBP1, FREM1, GPR34, TNFSF12, CYTH4, ZNF521, NOVA1, PTPN22, PLEKHO2, FPGS, ADH5, THEMIS2, HRCT1, CRISPLD1, ADCY1, PLAAT4,
ZNF395, FYB1, MNDA, IL13RA2, STK38L, DENND3

Down-regulated or lower (1434):
AARS2, ABCA4, ABCB6, ABCB8, ABCC1, ABCD1, ABCF1, ABTB3, ACADVL, ACAN, ACOT11, ACOT7, ACP5, ACP7, ACTBL2, ACTN1, ACTN4, ACTR3, ACVR1, ADAMTS15, ADAMTSL5, ADARB1, ADGRA3, ADGRB1, ADGRB2,
ADGRG1, ADGRL2, ADNP, ADRM1, AFAP1L2, AFDN, AGAP3, AIFM3, AK8, AKIRIN2, AKT1S1, AKTIP, ALAD, ALDH4A1, ALDOB, AMBN, AMDHD1, AMER1, AMMECR1, AMOTL1, ANGPTL7, ANK3, ANKHD1-EIF4EBP3, ANKLE2, ANKRD50,
ANOS1, ANP32A, AREL1, ARHGAP11A, ARHGAP28, ARHGAP32, ARHGAP9, ARHGEF19, ARHGEF4, ARID1A, ARID3B, ARK2N, ARL15, ARL4C, ARMCX6, ARPP21, ARRDC4, ARSF, ARSG, ARSH, ARSI, ASCC2, ASCL4, ASF1B, ATAD2B,
ATAD3A, ATF4, ATG4A, ATG4B, ATG7, ATG9B, ATOX1, ATP10D, ATP12A, ATP13A2, ATP6V1B2, ATP8A2, AUNIP, AURKB, B3GALNT2, B3GAT2, B3GNT5, B3GNT8, B4GALNT2, B4GALNT3, BACH2, BAHD1, BAIAP2L1, BAMBI, BARX2,
BASP1, BAZ1A, BCL2L1, BCL7A, BCR, BDNF, BEST3, BEST4, BEX3, BEX4, BFSP1, BHLHE22, BICD2, BICDL2, BLMH, BLNK, BMP2, BMP4, BMP7, BMP8A, BMP8B, BNC1, BNC2, BNIP3, BORCS5,
BPIFC, BRAF, BRCA1, BRD4, BTBD10, BTG3, BTRC, BUB1, BUB1B, C12orf75, C15orf62, C22orf23, C2CD4A, C6orf132, C9orf85, CABYR, CACNA1E, CACNB3, CALCB, CALHM4, CALHM5, CALML3, CAMSAP3, CAP1, CAPN12,
CAPN14, CAPN8, CAPNS2, CARMIL1, CARS1, CASK, CASP1, CASP14, CASTOR1, CASTOR2, CASZ1, CBLN2, CBR1, CBX1, CBX2, CBX8, CCDC142, CCDC152, CCDC167, CCDC34, CCDC43, CCDC73, CCDC85C, CCNA1, CCNA2,
CCNB1, CCNB2, CCND2, CCNO, CCR3, CD109, CD82, CDC14C, CDC20, CDC25A, CDC25C, CDC42EP3, CDC42SE1, CDC45, CDC6, CDCA4, CDCA8, CDIN1, CDK1, CDK2, CDK8, CDKN2AIP, CDKN2B, CEBPG, CECR2,
CELSR1, CELSR2, CEMIP, CEMIP2, CENPE, CENPF, CENPN, CENPT, CEP55, CERK, CFAP157, CFAP45, CFAP47, CFAP57, CHAC1, CHD1L, CHD4, CHD7, CHEK1, CHEK2, CHML, CHMP4B, CHPF, CHRDL2, CHRNB4,
CHST2, CHST6, CHST9, CHTOP, CITED1, CKAP4, CLASP1, CLDN14, CLEC16A, CLIP1, CLN8, CLPX, CLRN3, CLSPN, CLTB, CMYA5, CNIH2, CNKSR3, CNN2, CNPPD1, CNPY4, CNTN4, COA3, COA4, COL10A1,
COL11A1, COL8A2, COMP, COPS9, CPA4, CPA6, CPEB2, CPLX3, CPT1C, CPXM2, CREB5, CRIP2, CRKL, CRLF1, CRNN, CRYBB1, CRYBG1, CRYBG2, CSDC2, CSMD2, CSNK1A1, CSPG4, CST1, CST5, CSTB,
CSTF3, CTNNB1, CTNND2, CTPS1, CTSC, CTSV, CTXN1, CUL3, CUX1, CWH43, CXCR2, CYFIP2, CYP1B1, CYP27B1, CYP2C18, CYP2C9, CYRIA, DACH1, DAPL1, DCBLD1, DCSTAMP, DCTN5, DDI2, DDX52, DDX56,
DEFB103B, DEPDC1B, DEPDC7, DEXI, DIAPH3, DIPK1C, DLGAP3, DLGAP4, DLGAP5, DLL3, DLX1, DLX2, DLX3, DLX4, DMBT1, DNA2, DNAJB1, DNAJB6, DNAJC22, DNAJC6, DNAJC7, DNASE1, DNASE1L2, DOCK8, DOT1L,
DPEP1, DPF1, DPY30, DSC3, DSG3, DSG4, DTYMK, DUSP14, DUSP7, DUSP8, DYNLL1, DYNLT2B, DYNLT4, DYRK2, E2F1, E2F2, E2F3, E2F7, EAF1, EBLN2, EDDM13, EDN2, EFHD1, EFNA5, EFNB1,
EFR3B, EHD3, EIF1AD, EIF2B2, EIF2B4, EIF2B5, EIF2S2, EIF3J, EIF4A1, EIF4G1, EIF4G2, EIF5, ELAC2, ELFN1, ELL2, ELMO2, ELOA, ELOVL6, ENAH, ENC1, ENDOD1, ENDOU, ENTPD2, ENTPD7, ENTREP2,
EPGN, EPHA10, EPHA2, EPHB2, EPHB3, EPN1, EPS8L2, EPYC, ERBB3, ERCC6L, ERI1, ERICH5, ERVMER34-1, ERVW-1, ESRP2, ETF1, ETNK2, EXO1, EXOSC1, EXOSC4, F12, FABP5, FABP9, FAM110A, FAM178B,
FAM186B, FAM43A, FARP2, FBLIM1, FBXO16, FBXO28, FBXO30, FBXO42, FCHSD1, FEM1C, FER1L6, FETUB, FGF18, FGF22, FGF5, FGG, FHDC1, FIRRM, FKBP1A, FKBP1C, FKBPL, FLNB, FLRT3, FLVCR1, FMN1,
FMNL3, FNBP1L, FNTA, FOSL2, FOXE1, FOXN1, FOXO3, FOXO3B, FREM2, FRMD8, FRMPD1, FRRS1, FXYD6-FXYD2, FYB2, FZD6, FZD7, FZD8, FZD9, GABRA1, GABRB2, GABRQ, GADD45A, GALE, GALNT6, GAR1,
GARS1, GAS2L3, GBA1, GCAT, GCLC, GCN1, GDF6, GDPD3, GFOD2, GFRA3, GID8, GINS1, GINS2, GIPC1, GJA1, GJA3, GJB2, GJB6, GLB1L2, GLI3, GLMN, GLRA2, GLS2, GLT1D1, GMCL1,
GNA13, GNB1L, GNB5, GNG4, GOLGA7B, GP2, GPNMB, GPR137B, GPR137C, GPR157, GPR161, GPR87, GPRC5D, GPRIN1, GPSM2, GRHL1, GRHL3, GRIA1, GRIA3, GSTP1, GTF2E2, GTF2IRD1, GUCY2C, H2AX, H2BC4,
HABP2, HAP1, HAPLN1, HAPSTR1, HBS1L, HCFC1, HECA, HEG1, HELLS, HEPH, HEPHL1, HERC4, HES2, HES6, HEXB, HHAT, HHIP, HIP1R, HJURP, HOMER1, HOMER3, HOOK1, HOXC13, HPCAL4, HR,
HRAS, HRNR, HSF2BP, HSPA14, HSPA2, HSPA4L, HSPB1, HSPB3, HUNK, HYDIN, IAPP, IDE, IER5, IFFO2, IFNE, IFRD1, IGFN1, IL18, IL22, IL23R, IL31RA, IL36R, IL38, ILDR2, ILF2,
INAVA, INPPL1, INTS7, IPO13, IQANK1, IQGAP3, IQUB, IRGQ, IRX2, ITGA2, ITGB6, ITPKB, ITPKC, IVL, JAG1, JARID2, JMY, JUP, KALRN, KANK1, KCNG3, KCNH1, KCNH5, KCNH8, KCNK10,
KCNK6, KCTD11, KCTD2, KCTD5, KCTD6, KDM1A, KDM5B, KIAA2012, KIF11, KIF15, KIF18A, KIF18B, KIF1B, KIF20A, KIF21A, KIF23, KIF26A, KIF2C, KIF4A, KIF5C, KIF7, KIFC1, KLC3, KLHDC8A, KLHL18,
KLHL25, KLHL4, KLK12, KLLN, KPNA2, KRABD3, KRT13, KRT14, KRT16, KRT17, KRT25, KRT26, KRT27, KRT28, KRT31, KRT32, KRT33A, KRT33B, KRT34, KRT35, KRT36, KRT37, KRT38, KRT39, KRT40,
KRT5, KRT6A, KRT6B, KRT71, KRT72, KRT73, KRT74, KRT75, KRT80, KRT81, KRT82, KRT83, KRT84, KRT85, KRT86, KRTAP1-1, KRTAP1-3, KRTAP1-4, KRTAP1-5, KRTAP10-1, KRTAP10-10, KRTAP10-11, KRTAP10-12, KRTAP10-2, KRTAP10-3,
KRTAP10-4, KRTAP10-5, KRTAP10-6, KRTAP10-7, KRTAP10-8, KRTAP11-1, KRTAP12-1, KRTAP12-2, KRTAP12-3, KRTAP12-4, KRTAP13-1, KRTAP13-2, KRTAP16-1, KRTAP17-1, KRTAP19-1, KRTAP19-4, KRTAP2-2, KRTAP2-3, KRTAP24-1, KRTAP26-1, KRTAP29-1, KRTAP3-1, KRTAP3-2, KRTAP3-3, KRTAP4-1,
KRTAP4-11, KRTAP4-12, KRTAP4-16, KRTAP4-2, KRTAP4-3, KRTAP4-4, KRTAP4-5, KRTAP4-6, KRTAP4-8, KRTAP4-9, KRTAP5-1, KRTAP5-10, KRTAP5-11, KRTAP5-2, KRTAP5-3, KRTAP5-4, KRTAP5-7, KRTAP7-1, KRTAP8-1, KRTAP9-1, KRTAP9-2, KRTAP9-3, KRTAP9-4, KRTAP9-8, KRTAP9-9,
LAD1, LAMP5, LAP3, LARGE2, LBR, LCE7A, LCMT1, LDAH, LEF1, LEMD1, LGMN, LGR4, LGR5, LGSN, LHX2, LIG4, LIMK2, LIN9, LINGO1, LMNB1, LMNB2, LMTK2, LOC100996750, LOC102724560, LPAR2,
LPAR3, LPCAT2, LPIN3, LRAT, LRATD1, LRFN2, LRRC14B, LRRC15, LRRC4, LRRC42, LRRC8A, LSMEM1, LTBP3, LUM, LURAP1L, LUZP1, LY6G6F, LYG2, LYPD6, LYPD6B, LZTS1, MACF1, MACROH2A1, MAFA, MAFG,
MAGED1, MAP2K4, MAP3K1, MAP3K5, MAP3K7, MAP7, MAPK6, MAPKAPK3, MARCHF3, MARCKSL1, MARK4, MARS1, MARVELD3, MAST4, MCC, MCHR1, MCM10, MCM7, MDGA2, MED17, MED20, MED8, MELK, MEMO1, MESD,
METAP1, METAP2, MFHAS1, MFSD6L, MGAT5, MICAL2, MICALL1, MIER2, MIMS1, MIOS, MITF, MKI67, MLANA, MLLT11, MNMIP1, MOSPD1, MPG, MPZ, MPZL2, MRC2, MREG, MRPL52, MRTFA, MSI1, MSX2,
MT2A, MT4, MTA2, MTA3, MTCL1, MTSS1, MXD1, MYBL2, MYCN, MYH14, MYO10, MYO1B, MYO3B, MYOM3, MYPN, NAB2, NABP1, NACC1, NADSYN1, NAGK, NAPG, NBDY, NCAPD2, NCAPG, NCDN,
NCK2, NDC80, NDEL1, NECAB2, NECTIN1, NECTIN4, NEFH, NEK2, NELL2, NEU2, NFIL3, NFXL1, NGB, NHSL1, NIFK, NKIRAS2, NKPD1, NME1, NOCT, NOL6, NOP56, NOTCH1, NOX5, NPBWR1, NPC1,
NPPC, NR0B2, NR1I2, NRARP, NRBF2, NRDC, NRG1, NRP2, NSFL1C, NSMAF, NT5DC2, NUDT5, NUP188, NUP210, NUP50, NUP62CL, NUSAP1, NUTF2, NVL, NXN, NXPE2, NYAP1, OBSCN, OGDHL, OGFOD1,
OIP5, OPHN1, ORC6, ORMDL2, OSBPL3, OTOP2, OTUB2, OVOL1, OXCT2, OXSR1, P4HA3, PA2G4, PABPC1, PADI1, PADI3, PAFAH1B3, PAK4, PALLD, PANX1, PAQR5, PAQR7, PARM1, PCARE, PCDH11X, PCDH7,
PCF11, PCSK9, PCYT1B, PDAP1, PDLIM7, PDZD8, PDZRN3, PEG3, PELI1, PELO, PFDN6, PFN2, PGBD5, PGM2, PHACTR1, PHAF1, PHF5A, PHGDH, PHKA2, PHYHIPL, PIK3R2, PIMREG, PINLYP, PIRT, PITHD1,
PITRM1, PJA1, PKMYT1, PKP1, PKP3, PLA2G2E, PLA2G2F, PLA2G4A, PLA2G4D, PLAA, PLAGL2, PLB1, PLCB3, PLCD1, PLEKHA2, PLEKHA7, PLEKHG1, PLEKHG3, PLEKHG4B, PLEKHM2, PLK2, PLK3, PLPPR5, PLSCR3, PLXNA2,
PLXNB1, PMAIP1, PMEL, POC1A, POLE, POLR1A, POLR1D, POLR1H, POLR2D, POLR3G, POMC, POMT2, POU4F1, PPFIA1, PPFIBP2, PPM1H, PPME1, PPP1R13B, PPP1R15B, PPP1R1C, PPP1R2, PPP1R37, PPP2CA, PPP2R1B, PPP2R2A,
PPP6R1, PPY, PRC1, PRDM1, PRDM4, PRELID1, PRICKLE1, PRICKLE2, PRKCI, PRKCZ, PRKN, PRMT5, PROCR, PROM2, PROSER2, PRPF19, PRPF38B, PRPF4, PRR9, PRRC2A, PRRG4, PRSS12, PRSS23, PRSS53, PSKH1,
PSMD3, PSORS1C1, PSORS1C2, PTCH2, PTGFRN, PTK7, PTPN12, PTTG2, PUF60, PWWP3B, PYGL, QSOX1, RAB18, RAB24, RAB32, RABGAP1, RABL6, RACGAP1, RAD54L, RAET1L, RAN, RANBP10, RANGAP1, RASAL2, RASGEF1B,
RASSF9, RBBP8NL, RBKS, RCAN1, RCAN2, RCC2, RCOR1, RDH12, RECQL4, RELT, REXO2, RFLNB, RGMA, RHCG, RIMBP2, RIMS2, RIMS3, RIMS4, RIN2, RMND5A, RNASE7, RNF103-CHMP3, RNF122, RNF144B, RNF145,
RNF149, RNF152, RNF182, RNF19B, RNF222, RNF25, RNF39, RNF8, RNFT1, RNPEP, RPL39L, RPP38, RRAS2, RRM2, RRP12, RRP1B, RSPO2, RTKN2, RTL10, RUNDC3A, S100A14, S100A2, S100A3, S1PR3, S1PR5,
SACK1A, SACK1D, SACK1G, SACK1H, SAMD1, SAMD11, SAMD5, SAMD8, SANBR, SARNP, SCAND3, SCRIB, SCYGR10, SCYGR2, SCYGR3, SCYGR4, SCYGR5, SCYGR6, SCYGR7, SCYGR8, SDC1, SDSL, SEC14L2, SEC24B, SEC24C,
SELENBP1, SEMA4A, SEMA6A, SEPTIN3, SERBP1, SERPINA1, SERPINA3, SERPINB13, SERPINB5, SERTAD1, SERTAD2, SESN1, SESN3, SF3B3, SFXN5, SGK3, SGTA, SH2D5, SH3BP5L, SH3GL3, SH3PXD2A, SHB, SHF, SHH, SHISA2,
SHLD3, SHMT2, SHROOM2, SHTN1, SIAH3, SIGLEC10, SIPA1L2, SIRAL1, SIRPA, SKIL, SLC16A6, SLC16A9, SLC18A1, SLC1A4, SLC1A6, SLC20A1, SLC20A2, SLC22A2, SLC22A23, SLC24A4, SLC24A5, SLC25A21, SLC25A37, SLC27A4, SLC27A6,
SLC29A3, SLC2A9, SLC30A1, SLC30A3, SLC34A1, SLC35F3, SLC37A2, SLC38A3, SLC39A10, SLC39A14, SLC39A2, SLC39A6, SLC3A2, SLC40A1, SLC44A1, SLC45A2, SLC49A4, SLC4A1, SLC4A3, SLC52A3, SLC5A10, SLC5A8, SLC5A9, SLC66A1, SLC7A1,
SLC7A11, SLC7A8, SLCO5A1, SLFNL1, SLN, SLPI, SMAD6, SMAD7, SMAGP, SMAP1, SMARCB1, SMCO4, SMG7, SMOC1, SMOX, SMPD2, SMPDL3B, SMTNL2, SMYD2, SNCAIP, SORCS2, SOSTDC1, SOX14, SOX21, SOX9,
SP6, SP7, SPECC1, SPMAP2, SPOCD1, SPOPL, SPSB4, SPTBN5, SPTLC3, SRMS, SRP68, SRRM3, SRSF3, SRSF9, SSH1, SST, SSTR1, SSTR2, SSX2IP, ST14, ST6GALNAC2, STARD4, STEAP1B, STIM2, STK11IP,
STK17A, STMN1, STON2, STOX1, STX19, STX6, STYXL1, STYXL2, SUCO, SULF2, SUN2, SUPT5H, SUPT7L, SUSD4, SWI5, SYT7, SYTL2, SYTL5, TACC2, TARS1, TBC1D10A, TBC1D22B, TBC1D23, TBC1D30, TBC1D7,
TBX1, TCEAL9, TCF12, TCF20, TCF7, TCF7L1, TCHH, TCHHL1, TCP11L2, TDG, TENM2, TENM4, TENT5B, TET3, TEX15, TFAP2A, TGFA, TGFB2, TGM1, TGM6, THOP1, THRB, TIAM1, TIAM2, TICRR,
TIMELESS, TLE1, TLE3, TM4SF1, TMC7, TMCC2, TMEM102, TMEM106C, TMEM117, TMEM131, TMEM132A, TMEM163, TMEM184C, TMEM54, TMEM59L, TMEM68, TMEM79, TMSB15B, TNFAIP1, TNFRSF12A, TNIK, TNN, TNNC1, TOB2, TONSL,
TOP2A, TOX4, TP53INP2, TP63, TPM1, TPRA1, TPST2, TPX2, TRIM10, TRIM15, TRIM26, TRIM29, TRIM59, TRIM9, TRIML1, TRIP13, TROAP, TRPM1, TRPM5, TRPM6, TRPS1, TRPV3, TSC22D2, TSEN54, TSNAXIP1,
TSPAN10, TSPAN5, TSPYL5, TTC9, TTK, TTL, TTYH3, TUBA1A, TUBA1C, TUBA4A, TUBB, TUBB2A, TUBB3, TUBB4B, TUBG1, TUG1, TXNRD1, TYR, TYRP1, U2AF2, UBAP1, UBE2C, UBE2D1, UBE2D2, UBE2G2,
UBE2H, UBE2O, UBE2T, UBFD1, UBXN10, UCHL3, UCMA, UHRF1, UNC5B, URB1, USP38, USP4, USP6NL, VANGL1, VANGL2, VARS1, VCAN, VDR, VGF, VGLL4, VMA12, VRK1, VRTN, VSIG8, VSNL1,
VTCN1, VWA2, WDR26, WDR37, WDR53, WIPI1, WNK4, WNT10B, WNT11, WNT3, WNT5A, XK, XKRX, XPO5, XPR1, XYLT1, YEATS2, YKT6, YWHAQ, YWHAZ, ZAR1, ZBED4, ZCCHC9, ZDHHC21, ZDHHC5,
ZFAND6, ZFPM1, ZMYND19, ZNF143, ZNF185, ZNF229, ZNF263, ZNF286A, ZNF341, ZNF365, ZNF410, ZNF416, ZNF431, ZNF544, ZNF561, ZNF562, ZNF589, ZNF608, ZNF618, ZNF646, ZNF664, ZNF668, ZNF697, ZNF710, ZNF749,
ZNF750, ZNF768, ZNF814, ZNRD2, ZNRF2, ZPR1, ZRANB1, ZSWIM8, ZWINT
